Gene list: LJP005 HCC515 24H-BX-912-10
Species: Homo sapiens
Database: Enrichr library LINCS L1000 Chem Pert
Set type: genes differentially expressed after treatment with a drug or compound
Resource: https://clue.io/

Up-regulated or higher (75):
H2BC6, SGCB, CD55, NFATC3, TRPS1, IGKC, PIK3IP1, ATF3, RHOB, H2BC9, GUSBP3, GABARAPL1, CD9, GUSBP11, H2BC7, TSC22D1, CHI3L1, H2BC12, H2AC8, KRT17, IGL, HSPA13, H4C8, H2BC4, ANK3,
NFIB, NIBAN1, NBEA, GSN, CRIP1, MGP, MMP7, IGKV4-1, CXCL13, KLF2, N4BP2L2, H2AC6, RPS4Y1, LOC100170939, AZGP1, TMX4, SDC4, COL4A5, TSC22D3, AQP3, PDGFC, H1-2, TMEM59, CXADR, H2BC21,
PTN, CST3, PHF1, WIF1, DSP, LAMP3, FOLR1, DUSP5, A2M, MAFF, SELENOP, LTBP3, H3C10, GRB10, GADD45B, H2BC12L, TBL1X, H2BC8, HBEGF, CXCL2, CD59, H2BC5, NR4A1, CCL20, EGR1

Down-regulated or lower (74):
GATM, EFEMP1, F3, PDGFRL, BRCA1, SLC37A4, ARL4C, ALDH1A1, TFRC, SPATS2L, RUNX1, IFI16, TYMS, IGFBP3, POLE2, EAPP, H2AX, SPC25, AEBP1, BAZ1A, FABP1, SERPINA1, ZWINT, MAD2L1, CDC6,
ID1, AK4, RPIA, NEK2, MYBL2, CDK1, FCGBP, GJA1, IGFBP5, TK1, TFPI2, FABP5, CEACAM5, TLR4, SLC27A2, MYH10, NUSAP1, PRC1, PLA2G2A, ASRGL1, TOP2A, SRSF3, SPON1, CCNA2, AGT,
AURKB, NID2, NID1, MELK, HLA-DQA1, SFRP4, FABP7, NRN1, PLAAT4, GINS1, HILPDA, LIPG, LOC100505650, BIRC5, COL5A1, CXCL14, CILP, PSRC1, HLA-DQB1, PBK, S100A9, TMPO, SNX10, TSPAN8
